Gene list: Gentamicin-40 mg/kg in Saline-Rat-Kidney-28d
Species: Rattus norvegicus
Database: Enrichr library DrugMatrix
Set type: genes differentially expressed in rat or human cells and tissues after a compound
Resource: https://ntp.niehs.nih.gov/drugmatrix/

Up-regulated or higher (326):
Abhd14b, Abhd17c, Acaa2, Acadl, Acsl4, Acsm2, Acss2, Acta2, Acy1, Adamts1, Adi1, Adora3, Agxt2, Akr1a1, Akr1b1, Aldh6a1, Ammecr1l, Arf4, Arhgdib, Arhgef18, Arl8b, Atf3, Atp2b1, Atp5f1c, Atp5f1d,
Atp6v1c1, Barhl1, Brd2, Bsg, Btbd1, Btf3, Btg2, Bzw1, C1qa, C1qbp, C1qc, Calb1, Canx, Ccdc47, Ccl6, Ccn2, Ccni, Cd53, Cd74, Cdc50a, Cdh1, Cdkn1a, Cert1, Chtopl1, Cib1,
Cisd1, Clcnka, Cln6, Clp1, Clu, Cndp1, Coa5, Col6a3, Commd8, Cotl1, Cox7a2l, Cp, Cpeb4, Cpt1a, Cryz, Csrp1, Cstb, Ctsh, Cxcl16, Cxxc5, Cyb5a, Cyp2c11, Cyp2e1, Dab2ip, Ddx1,
Ddx50, Decr1, Degs1, Dnaaf9, Dnaja2, Dnajb3, Dnajc9, Dnpep, Dohh, Dpp7, Dusp2, Dync1i2, Eef1b2, Ehhadh, Eif3g, Eif5, Epcam, Eps8, Esd, Etf1, Ethe1, F3, Fam20c, Fbln5, Fbxw11,
Fcgr3a, Fgl2, Fh, Fhl2, Fmo3, Fnbp4, Pfas, Fundc1, Fxyd2, G0s2, Gadd45a, Gal, Gdi2, Gem, Gja1, Glul, Gnb1, Golga4, Gpnmb, Gpx2, Gpx3, Grhpr, Grpel1, Gstt3, Haus4,
Hipk1, HIST1H4B, Hmga2, Hmgn1, Hnrnpk, Hpgd, Hprt1, Iah1, Id3, Ifrd1, Igfbp5, Irf2bpl, Irf7, Isyna1, Itprid2, Kcna2, Kgd4, Khk, Kiaa1191, Klf6, Lage3, Lamp1, Lamtor2, Lcn2, Ldhal1,
Lgals3bp, LOC100910973, LOC120101643, LOC120102456, LOC685548, LOC690109, Loxl1, Lrpap1, Lsm14a, Ltbp4, Lyz2, Maf1, Manba, Marchf6, Mecom, Med20, Mfn2, Mgp, Mif, Mob4, Mpnd, Mrfap1, Mrpl53, Mrps5, Msrb1,
Myh9, Ncbp1, Ndrg1, Ndufa5, Ndufb11, Nek9, Nfe2l2, Ninj1, Nit1, Npm1, Nptxr, Nudt4, Osgin1, Pan3, Pcbp1, Pck1, Pdia3, Pecr, Perp, Pgap6, Phlda1, Pklr, Plac8, Plbd2, Plekha1,
Plod2, Plpp2, Pmvk, Pnrc1, Pole4, Prkab1, Prpsap2, Psma4, Psmd4, Psme2, Ptpn18, Pxmp4, Pyroxd2, Rangrf, Rarres2, Rassf5, Rbm39, Rbm8a, Rfng, Rhoc, Rhog, Rin2, Ripk4, Rnf10, Rnf114,
Rnf166, Rnf5, Rnps1, Rpl10a, Rpl12, Rpl23, Rpl39, Rpl6, Rpp14, Rps11, Rps19, Rps20, Rps8, Rpsa, Rrp7a, RT1-Da, S100a16, S100a4, S100b, Samm50, Sar1b, Scoc, Scp2, Sdf4, Sec11a,
Secisbp2l, Selp, Serbp1, Serf2, Serpina3n, Sert1, Sf3b2, Sft2d2, Shank3, Shisa5, Skap2, Slc16a1, Slc22a1, Slc25a25, Slc34a2, Slc35b3, Slc38a2, Slpi, Smad5, Snrpel1, Snw1, Snx3, Snx5, Spats2, Spns1,
Spp1, Srp72, Srsf11, Ssr2, Stat3, Sypl1, Tacr1, Tagln, Tagln2, Tardbp, Tbca, Tceal8, Tgif1, Thada, Tmed2, Tmed9, Tmem176a, Tnfrsf12a, Tns1, Tpm4, Trir, Tsc22d1, Tsen34, Tspan3, Ttc1,
Txn1, Txnip, Tyrobp, Uba2, Ube2b, Ubl3, Ubqln1, Ubr7, Ugdh, UGT1A6, Uqcrc2, Vegfa, Vim, Vmp1, Vps51, Wbp2, Wdr1, Wfdc2, Wls, Ybx3, Zeb1, Zfand6, Zfp180, Zfp354a, Zfp36l1,
Zfx

Down-regulated or lower (274):
Adtrp, Cltrn, Psmc2, Nherf1, Ndufb5, Crat, Lrpprc, Mmp14, Slc3a2, Exosc4, Abhd14a, Slc22a2, Atp5mc2, Slc22a18, Cops4, Srsf5, Mdh1, Slc25a4, Nme2, Dmgdh, Tmem167b, Anpep, Ptgds, Bpnt1, Rida,
Mdh2, Phpt1, Hspa5, Prdx2, Dao, Tceal9, Slc6a18, Tfam, Acadm, Hspa8, Bex3, Aadat, Minpp1, Haao, Macrod1, Exosc5, Furin, Psat1, Nipsnap1, Nit2, Gss, H1f0, Cox7b, Sdhd, Tmem14c,
Acd, Slc3a1, Bckdk, S100a1, Ptprj, Slc25a3, Hao2, Dus1l, Echs1, Arpin, Shmt2, Rpl29, Acox1, Urod, Aifm1, Cth, Rps17, Slc39a8, Acp5, Ndufv2, Ints14, Upb1, Spp2, Atp5mc1, Dpp4,
Rps3a, RGD1564906, Prdx1, Slc37a4, Ldha, Dcxr, Nae1, Galnt11, Camk2n1, Atp5mc3, Cycs, Krt7, Tgoln2, Nedd8, Ybx1, Crtap, Tff3, Sesn1, Eif3h, Nr1h4, Fmc1, Lamtor1, Cpt1b, Sod1, Asrgl1,
Psmc1, Cxcl12, Atp6v1f, PTHR1, Bola3, Timm13, Selenbp1, Cdhr5, Tor1aip1, Stau1, Pdcd6ip, Ggh, Chd1l, Tmem256, Plpbp, Rpl32, Jade1, Slc27a2, Tcp1, Enpep, Gstp1, Clk4, Fth1, Aldh3a2, Actr10,
Igfbp3, Ran, Psma6, Alad, Pts, Me1, Eif4g2, Amfr, Pcca, Nomo1, Nek7, Csad, Slc4a4, RGD1561181, Timm10, Hnrnpf, Rab29, Plcg1, Rbp1, Pgam1, Serp1, Park7, Igsf11, Wsb2, Fahd2a,
Rhoa, Hspe1, Sdhb, Slc22a12, Uap1l1, Rnaset2, Gsta2, Babam2, Atp5po, Atp1b1, Tmlhe, Ndufb8, Tmem252, Dusp7, Mccc1, Pccb, Slc38a3, Slc7a12, Chchd3, Slc25a30, Apoo, Macroh2a1, Oplah, Mrpl27, Papola,
Mgat3, Cd63, Nlrp6, Mtarc2, Atp5mf, Pdzk1ip1, Defb1, Egf, Bckdhb, Adh1c, Espn, Plpp3, Idh3g, G6pc1, RGD1565157, Ndufs7, Atp5pb, Glod5, Hdac6, Rps6, Lrp2, Hexa, Mrpl18, Gpm6a, Tmem134,
Crym, Rbbp7, Mpc1, Ddc, Ndufb10, Glyr1, Etfb, Fhl1, Cox5a, Comt, Tmem150a, Klk1b3, Hnmt, Psmg1, Use1, Cops2, Pgk1, Ndufa3, Ptcd3, Sgta, Gng13, Folr1, Cryab, Prodh2, Ndufb2,
Tcea3, Dio1, Cmbl, Slco1a1, Prlr, Rbis, Eci3, Ets1, Ufsp2, Vdac2, Acaa1b, Pmpca, Proc, Cisd3, Psmb7, Ahcy, Odc1, Nlgn2, Thnsl2, Sat2, Glmp, Ctsl, Psma5, Sdcbp, Tpt1,
Ca2, Cfl1, Mfn1, LOC103690178, Sostdc1, Smpd1, Ces1c, Gclm, Uqcrh, Slc19a1, Mpst, Cbs, Ephx2, Atp5f1a, Chkb, Hibadh, Rtcb, Gatm, Bri3, Son, Hadhb, Mims1, Lypla1, Fbp1
